Organism: Homo sapiens
Source: Enrichr library HDSigDB Human 2021
Set type: gene signatures collected for Huntington's disease research
Resource: https://www.hdinhd.org/

Genes (1311):
AAK1, AATF, ABCA7, ABCA8, ABCB10, ABCC5, ABCD3, ABCF2, ABCF2-H2BK1, ABHD14B, ACADVL, ACBD3, ACER2, ACOT7, ACY3, ADAM20, ADAMTS2, ADH5, ADI1, ADIPOR1, ADNP, ADPRM, ADRM1, AFF1, AGGF1,
AGPS, AGTR1, AHCTF1, AHDC1, AHNAK, AHSA1, AHSA2P, AIDA, AIMP1, AIP, AKAP12, AKAP9, AKR1A1, AKR1B10, AKR1B15, AKT3, ALDH1L2, ALDH3A2, ALDH8A1, ALG5, ALKBH5, ALS2, AMD1, AMIGO2, ANAPC16,
ANGPT1, ANGPT2, ANKFY1, ANKLE2, ANKRD12, ANKRD13A, ANKRD39, ANLN, ANTKMT, ANXA1, ANXA2, ANXA2P2, ANXA3, ANXA4, ANXA5, AOX3P, AP2S1, AP4M1, AP4S1, APAF1, APEH, APH1B, APOD, AR, ARHGAP1,
ARHGAP6, ARHGDIG, ARIH1, ARL14EP, ARL4A, ARMC8, ARMC9, ARMH3, ASB3, ASCC2, ASF1A, ASH2L, ASNS, ASPDH, ATAD1, ATE1, ATG2B, ATG5, ATP10D, ATP5F1C, ATP6AP2, ATP6V0E1, ATXN3, AVP, AVPR1A,
AZI2, BAG3, BARX1, BBS4, BBS9, BCL2L1, BCL2L13, BDH2, BEX1, BEX2, BEX4, BFSP1, BGN, BICDL2, BLOC1S4, BMI1, BNIP2, BRCC3, BRD2, BRIX1, BRMS1L, BSCL2, BUB3, BUD13, C1QTNF3,
C2, C4A, C4B, C4B_2, CACNB4, CADPS, CALCOCO1, CALR3, CALU, CAPN2, CAPN7, CAPZA2, CARHSP1, CASP2, CASP9, CBFB, CBR1, CBX2, CBX7, CBX8, CCDC120, CCDC126, CCDC136, CCDC47, CCDC66,
CCDC77, CCDC85A, CCL15, CCL23, CCN2, CCNL1, CCS, CCT3, CCT6A, CCT8, CCT8L1P, CCT8L2, CD14, CD1D, CD200R1, CD200R1L, CD59, CD70, CD80, CD82, CD99L2, CDC37L1, CDC45, CDC5L, CDCA4,
CDK2AP2, CDKL2, CEMIP2, CENPL, CEP120, CEPT1, CERS2, CERT1, CFAP97, CGGBP1, CGRRF1, CH25H, CHCHD1, CHD8, CHFR, CHM, CHMP1B, CHMP1B2P, CHMP7, CHTF18, CHUK, CIAPIN1, CIB2, CIBAR1, CIDEA,
CIMAP1D, CLCC1, CLCN3, CLDN18, CLDN23, CLOCK, CLTA, CMSS1, CMTR2, CNPPD1, COG6, COMMD1, COMMD3-BMI1, COPG1, COPS2, COPS4, COPZ2, COQ6, CORO1C, COX18, CP, CPNE6, CPNE8, CPSF7, CREBL2,
CRLF3, CRLS1, CRNKL1, CRYBB3, CS, CSF1, CSNK1D, CSTF3, CTDP1, CTF1, CTPS2, CTSZ, CTU1, CUL3, CUL4A, CUL4B, CWF19L2, CXXC1, CYB5D1, CYB5R1, CYB5R3, CYBC1, CYBRD1, CYP2B6, CYP4V2,
CYTH3, CYTL1, DAPK2, DBNDD1, DBR1, DBT, DCAF10, DCP1A, DDIT4, DDRGK1, DDX17, DDX25, DDX47, DDX5, DDX52, DDX54, DEFB136, DEGS1, DENND2B, DENND6B, DEPP1, DGKA, DHRS1, DHRS7, DHX15,
DHX36, DIDO1, DIS3L, DLX1, DLX2, DLX5, DMRT3, DNAAF2, DNAJA4, DNAJC11, DNAJC12, DNAJC4, DNM1, DONSON, DPYSL2, DRAP1, DXO, DYDC2, DYNC1I1, DYNC1I2, DYNLT2B, DYRK1B, DYRK3, E2F6, EBI3,
EBPL, ECH1, ECHDC2, ECRG4, EFR3A, EIF1B, EIF2A, EIF2AK2, EIF3H, EIF4A2, EIF4E3, EIPR1, ELAPOR2, ELAVL2, ELMO1, EMC1, EMC10, EMD, EMILIN2, EMILIN3, EML3, EN2, ENAM, ENDOD1, ENO1,
ENPP5, ENPP6, EOLA1, EOLA2, EPC2, EPRS1, ERCC3, ERCC5, ERGIC3, ERI2, ERMP1, ESCO1, ETAA1, ETFA, ETFDH, ETNPPL, EXT2, EZH1, F2R, FAABTP, FABP6, FAF1, FAHD2A, FAHD2B, FAM3A,
FAM50A, FAM53C, FAM76B, FAS, FBL, FBLN1, FBXL12, FBXL14, FBXL3, FBXL5, FBXO3, FBXO38, FCHO2, FCHSD2, FECH, FEM1C, FGF1, FGF22, FHL1, FKBP14, FKBP5, FKBP9, FLCN, FLOT1, FMO1,
FNIP1, FNTA, FOXD1, FOXF1, FOXRED1, FUBP3, FUNDC1, FYB1, G3BP2, GAB3, GABARAP, GABRG1, GALK1, GALNT1, GALNT10, GALNT13, GATA2, GBX2, GCA, GCLM, GCOM1, GDAP1, GDF9, GDI1, GEMIN6,
GET4, GFER, GGACT, GGN, GINS3, GIT2, GJA10, GKAP1, GLO1, GLRA2, GLT8D1, GNAS, GNG4, GOLGA4, GORASP2, GOT1, GPC3, GPN3, GPR108, GPR180, GPR75-ASB3, GPRASP1, GPX1, GPX4, GPX8,
GRB14, GRN, GRPEL2, GSK3A, GSPT2, GSTM1, GSTM2, GSTM5, GTPBP1, GTPBP8, HACD3, HAP1, HAS1, HAS2, HAT1, HAUS2, HBP1, HBQ1, HCAR2, HCAR3, HDHD3, HECTD3, HELB, HERPUD1, HEXIM1,
HIF1A, HILPDA, HINFP, HLX, HMGCL, HMGCS2, HMGXB4, HNRNPA1, HNRNPA1L2, HNRNPA1L3, HNRNPC, HNRNPCL1, HNRNPCL2, HNRNPCL4, HNRNPH1, HNRNPK, HNRNPM, HNRNPUL1, HOOK2, HOXA7, HOXB5, HOXB7, HOXC10, HOXC6, HOXC9,
HOXD4, HOXD8, HOXD9, HPRT1, HPS6, HSD3B7, HSP90AB1, HSP90AB3P, HSPA2, HSPA8, HSPA9, HSPB3, HSPB6, HSPB8, HTR1F, HYPK, IAPP, IDE, IDS, IFI27, IFI27L1, IFI27L2, IFI35, IFIT2, IFIT3,
IFNG, IFNGR1, IFT38, IGDCC3, IGF2BP3, IGFL2, IGFL3, IGFL4, IK, IKZF2, ILF3, ILK, IMPACT, ING3, INO80B, INO80C, INPP5E, INTS13, INTS9, IP6K1, IPMK, IPPK, IQCB1, IRF2BP1, IRGM,
IRX2, ISLR2, IST1, ISY1, ISY1-RAB43, ITGA3, ITGAE, ITGB4, ITIH4, ITIH5, ITM2B, ITPKC, ITSN2, IVNS1ABP, JAKMIP1, JMJD6, KANK4, KANSL2, KATNBL1, KAZALD1, KBTBD2, KBTBD7, KCNE5, KCNRG, KDM1B,
KDM3A, KDM4A, KDM4C, KHDC4, KHNYN, KIAA0319L, KIF1A, KIF1B, KIF2A, KIF4A, KIF4B, KIN, KLHL12, KLHL2, KLHL27, KLHL7, KLHL9, KLK1, KMT5A, KMT5B, KRCC1, KRR1, LAMP2, LCA5, LDAH,
LDOC1, LEO1, LGALS8, LHX4, LIN54, LIPI, LMO3, LORICRIN, LRIG3, LRRC1, LRRC49, LUC7L2, LUC7L3, LYSMD1, LYZ, MACO1, MACROD1, MAF1, MAFF, MAGI1, MAK16, MAML1, MAML2, MANBA, MANEAL,
MAOB, MAP1B, MAP2K5, MAP2K6, MAP2K7, MAP4, MAPDA, MAPK8IP3, MAPK9, MAPT, MARCHF7, MAST1, MAU2, MBOAT2, MCMBP, MDFIC, MDM4, MDN1, MECR, MED19, MED20, MED30, MEF2A, MEIS1, METAP1,
METAP1D, MFAP3, MFF, MFN1, MFSD11, MGRN1, MGST1, MID2, MIER1, MINDY1, MIS12, MIX23, MKLN1, MMP10, MMP3, MNS1, MOBP, MOGAT2, MOK, MON1A, MRI1, MRPL16, MRPL37, MRPL49, MRPS11,
MRPS25, MRPS31, MRPS35, MRPS5, MRPS6, MSANTD4, MSH6, MSRB2, MSX1, MTA2, MTA3, MTDH, MTERF3, MTG1, MTHFSD, MTMR1, MTUS1, MYCL, MYCLP1, MYD88, MYG1, MYL6B, MYZAP, N4BP2L1, NAA16,
NACA, NAE1, NAGK, NAP1L1, NAPSA, NARS1, NCBP3, NCDN, NCOA1, NCOA4, NDRG1, NDST1, NDUFA1, NDUFB6, NDUFC1, NDUFC2, NDUFC2-KCTD14, NEDD1, NEK3, NEMF, NEMP2, NFATC2IP, NFKB1, NFKBIA, NFKBID,
NFRKB, NFS1, NFYA, NFYC, NHSL1, NIPBL, NIPSNAP1, NKAP, NMBR, NME7, NOD1, NOPCHAP1, NPM3, NQO2, NR2F1, NR2F2, NRIP3, NT5C2, NTN3, NTSR1, NUBP1, NUCLEOLIN, NUDT16L1, NUDT4, NUP133,
NUP54, NXN, NXPH4, NXT2, NYAP1, OASL2P, OCIAD2, OCRL, ODF2L, OLFML2A, OLFML2B, ONECUT2, OPRL1, OR14C36, OR2J1, OR2J2, OR2J3, OR4A5, OR4A8, OR52E4, OR8K5, OSBPL9, OSMR, OSTC, OSTM1,
OTUD7B, OTULIN, PABPC1, PABPC3, PACS2, PAFAH1B3, PALLD, PANK1, PARL, PATL1, PAXBP1, PBDC1, PCDHB4, PCDHGA9, PCDHGB7, PCGF1, PCGF5, PCNX4, PCOLCE2, PCSK7, PCYT1A, PDCD2, PDE4A, PDE4DIP, PDE6D,
PDS5B, PEG3, PELI1, PEX11A, PEX19, PFDN4, PFKP, PHACTR4, PHETA1, PHF2, PHF6, PHOSPHO2, PI4K2B, PI4KB, PIAS1, PIBF1, PIGC, PIGH, PIP4P1, PITX2, PJA1, PKD2, PKIA, PKP2, PLA2G12A,
PLAGL2, PLCXD1, PLD5, PLEK2, PLIN4, PLIN5, PLOD3, PLPP2, PLRG1, PML, PMM2, PNN, PNPLA2, POGLUT2, POLK, POLR1D, POLR2D, POLR2M, POLR3B, POLR3K, POLRMT, POMT1, POU4F1, PP2D1, PPA2,
PPAT, PPIL3, PPL, PPM1B, PPM1D, PPM1F, PPP1R13B, PPP1R14C, PPP1R35, PPP1R3F, PPP2R1A, PPP2R2D, PPP4R3A, PPP6C, PPTC7, PRDM10, PRDX4, PRELID3A, PRELID3B, PRKD3, PRKDC, PRKX, PRKY, PRMT2, PRMT7,
PRORSD1P, PRPF3, PRPF38B, PRPF40A, PRPS1, PRSS45P, PSIP1, PSMA2, PSMA4, PSMA5, PSMB3, PSMB7, PSMC2, PSMD10, PSMD7, PSME1, PTPDC1, PTPN12, PTPN7, PTPRF, PTPRO, PTPRS, PURG, PXDC1, PXN,
PXYLP1, QPCT, QRSL1, RAB11B, RAB22A, RAB24, RAB28, RAB29, RAB33B, RAB3GAP1, RAB3IP, RAB43, RAB7A, RAB9B, RABAC1, RABGGTB, RAD9A, RAI1, RAI14, RALBP1, RANBP6, RAP1GDS1, RAP2C, RASA1, RASGRF1,
RAVER1, RBAK, RBBP5, RBM15, RBM26, RBM28, RBM4, RBM4B, RBMS2, RBPJ, RCAN3, RDH14, RDM1, RELCH, RELT, REM2, REV3L, RFTN1, RHOU, RICTOR, RIN2, RIT1, RIT2, RNASEK, RNASEL,
RNF103, RNF11, RNF14, RNF167, RNF170, RNF19A, RNF216, RNF220, RNF8, RNGTT, RNPEP, ROBO1, ROM1, RPA1, RPA2, RPF1, RPL22, RPL23, RPL24, RPL30, RPL7A, RPL7L1, RPLP0, RPLP0P6, RPP25L,
RPRM, RPS13, RPS15A, RPS16, RPS17, RPS6, RPS6KB1, RPS8, RRAGB, RRM1, RRM2B, RRP36, RSPO3, RSRC1, RSRC2, RTL8A, RTL8B, RTL8C, RTP1, RTRAF, SAMD14, SAMD9L, SAP30, SARNP, SAV1,
SAXO6, SCAI, SCRN1, SCRN2, SEC22A, SEC22B, SEC23B, SEC24B, SEC61A2, SEH1L, SELENOO, SELENOP, SENP1, SENP7, SEPHS1, SERINC1, SERPINA1, SERPINA3, SERPINB6, SERPING1, SETD6, SGCB, SGK1, SHARPIN, SHC1,
SHOX2, SIAH1, SIK3, SIM2, SIX1, SKAP2, SKP2, SLAIN2, SLC19A2, SLC24A2, SLC25A17, SLC25A20, SLC25A36, SLC25A38, SLC25A5, SLC2A1, SLC30A5, SLC35A1, SLC35A5, SLC35F1, SLC37A3, SLC38A2, SLC38A9, SLC39A6, SLC44A2,
SLC4A2, SLC5A6, SLC66A3, SLC6A15, SLC7A3, SLC9D1, SLIRP, SLK, SMAD2, SMAD5, SMARCA1, SMARCE1, SMIM26, SMOC1, SMU1, SNCG, SNIP1, SNRPB, SNRPN, SNURF, SNX10, SNX14, SNX17, SNX2, SNX24,
SNX8, SOCS2, SOCS6, SORBS1, SOSTDC1, SPARC, SPCS1, SPCS3, SPDL1, SPECC1L, SPHK2, SPHKAP, SPIN4, SPOCK2, SRI, SRP9, SRPRB, SRSF1, SRSF5, SRSF6, SRXN1, SS18, SS18L1, SSBP2, SSR4,
STAMBPL1, STAU2, STC1, STK36, STX5, STYX, SUCLG1, SULT1A1, SULT1A2, SULT1A3, SULT1A4, SUMF2, SUMO1, SUMO2, SUPT20H, SURF1, SURF2, SUV39H1, SWT1, SYAP1, SYNGR3, SYNJ2BP, SYNPO2L, SYNPR, TAAR7P,
TACR2, TAF12, TAF15, TAF5, TAF9B, TAGAP, TAL1, TAMM41, TAP2, TAPT1, TARS1, TATDN2, TAX1BP3, TBC1D15, TBC1D9, TBCA, TBX2, TBX3, TCEAL1, TCEANC2, TCF7L2, TCHP, TDRD3, TDRD7, TEAD3,
TEX10, TEX9, TFAP2A, TFAP2B, TGM2, TGS1, THAP11, THYN1, TIMM8A, TIMP2, TIMP3, TIPIN, TMC7, TMED4, TMED8, TMEM117, TMEM126A, TMEM130, TMEM151B, TMEM237, TMEM255A, TMEM43, TMEM59, TMEM63C, TMEM72,
TMEM82, TMEM9, TMIE, TMPO, TMSB4X, TMX4, TNFRSF11B, TNPO1, TNRC6A, TOMM34, TOPORS, TOR1B, TP53, TP53INP1, TPM3, TPMT, TPPP3, TPRG1L, TPX2, TRA2A, TRABD, TRAPPC3, TRIM33, TRIM36, TRIM56,
TRIT1, TRMT2B, TRO, TRPC1, TRPT1, TRUB1, TRUB2, TSR2, TTC17, TTC3, TTC39C, TUBE1, TUBGCP5, TULP4, TWIST1, TWSG1, TXLNG, TXNDC11, UBA1, UBA2, UBE2D2, UBE2E3, UBE2F, UBE2I, UBE2J2,
UBE2L3, UBE2L5, UBL5, UBLCP1, UBQLN1, UBR5, UCN, UEVLD, UFSP1, UHMK1, UHRF2, UMOD, UMPS, UQCC1, UQCRC2, USB1, USF3, USP11, USP19, USP29, USP3, USP39, USP45, USP54, USP9X,
USP9Y, UTP25, UTP6, VAMP7, VAX2, VDAC3, VEZF1, VIM, VIT, VKORC1, VPS28, VPS35L, VPS36, VPS41, VPS54, VRK1, VSX2, VWA5A, VWC2L, VWF, WARS1, WARS2, WDR6, WDR75, WDR76,
WIZ, WRAP73, WT1, WTIP, XCL1, XCL2, XPA, XRCC2, XRCC5, XRCC6, XRN2, YTHDF2, ZBTB39, ZBTB9, ZC3HC1, ZC4H2, ZCCHC12, ZCCHC14, ZCCHC18, ZCCHC3, ZCCHC8, ZDHHC16, ZDHHC17, ZFAS1, ZFHX3,
ZFP2, ZFP30, ZFP37, ZFP62, ZFPM2, ZFX, ZHX1, ZIC3, ZMPSTE24, ZMYM1, ZMYM3, ZMYND11, ZNF12, ZNF189, ZNF212, ZNF236, ZNF25, ZNF292, ZNF317, ZNF318, ZNF385B, ZNF410, ZNF473, ZNF551, ZNF585A,
ZNF585B, ZNF654, ZNF689, ZNF764, ZNF780A, ZNF780B, ZNF791, ZNF8, ZNRF2, ZW10, ZYG11B

Gene set: Genes Up-Regulated In Expression In Cortex Of 11 Mon BACHD-deltaN17 HD Mice GSE64386
Study: GSE64386
